Set: CPC004 HCC515 6H-diloxanide furoate-10.0
Species: Homo sapiens
Database: Enrichr library LINCS L1000 Chem Pert
Set type: genes differentially expressed after treatment with a drug or compound
Resource: https://clue.io/

Up-regulated or higher (68):
- ABCA6 (ATP binding cassette subfamily A member 6)
- ACBD3 (acyl-CoA binding domain containing 3)
- APOBEC3A (apolipoprotein B mRNA editing enzyme catalytic subunit 3A)
- APOBEC3B (apolipoprotein B mRNA editing enzyme catalytic subunit 3B)
- ASRGL1 (asparaginase and isoaspartyl peptidase 1)
- ATP1B1 (ATPase Na+/K+ transporting subunit beta 1)
- CAT (catalase)
- CCDC86 (coiled-coil domain containing 86)
- CERK (ceramide kinase)
- CHAC1 (ChaC glutathione specific gamma-glutamylcyclotransferase 1)
- COPS8 (COP9 signalosome subunit 8)
- COX7A2 (cytochrome c oxidase subunit 7A2)
- CROCCP3 (CROCC pseudogene 3)
- CYLD (CYLD lysine 63 deubiquitinase)
- CYP1A2 (cytochrome P450 family 1 subfamily A member 2)
- DDX31 (DEAD-box helicase 31)
- DKFZP434A062 (uncharacterized LOC26102)
- EDA2R (ectodysplasin A2 receptor)
- FSD1 (fibronectin type III and SPRY domain containing 1)
- GAPDH (glyceraldehyde-3-phosphate dehydrogenase)
- GJB3 (gap junction protein beta 3)
- HDC (histidine decarboxylase)
- HTR3A (5-hydroxytryptamine receptor 3A)
- HUNK (hormonally up-regulated Neu-associated kinase)
- IDUA (alpha-L-iduronidase)
- IGHM (immunoglobulin heavy constant mu)
- IMPDH1 (inosine monophosphate dehydrogenase 1)
- INTS9 (integrator complex subunit 9)
- ITCH (itchy E3 ubiquitin protein ligase)
- JMJD7 (jumonji domain containing 7)
- KCNS3 (potassium voltage-gated channel modifier subfamily S member 3)
- KIF17 (kinesin family member 17)
- KRT4 (keratin 4)
- KTN1 (kinectin 1)
- LRTM1 (leucine rich repeat transmembrane protein 1)
- LSM14A (LSM14A mRNA processing body assembly factor)
- MAPK1IP1L (mitogen-activated protein kinase 1 interacting protein 1 like)
- MARS1 (methionyl-tRNA synthetase 1)
- MLLT11 (MLLT11 transcription factor 7 cofactor)
- MSX1 (msh homeobox 1)
- NCR1 (natural cytotoxicity triggering receptor 1)
- NQO2 (N-ribosyldihydronicotinamide:quinone dehydrogenase 2)
- NRXN2 (neurexin 2)
- NUP214 (nucleoporin 214)
- PAH (phenylalanine hydroxylase)
- PDIA5 (protein disulfide isomerase family A member 5)
- PGAM1 (phosphoglycerate mutase 1)
- POLD4 (DNA polymerase delta 4, accessory subunit)
- POLR2I (RNA polymerase II subunit I)
- POU4F2 (POU class 4 homeobox 2)
- PPOX (protoporphyrinogen oxidase)
- PPP1R14B (protein phosphatase 1 regulatory inhibitor subunit 14B)
- PPP2R5D (protein phosphatase 2 regulatory subunit B'delta)
- PRPF18 (pre-mRNA processing factor 18)
- PTPRC (protein tyrosine phosphatase receptor type C)
- RAD50 (RAD50 double strand break repair protein)
- RAD9A (RAD9 checkpoint clamp component A)
- RGS5 (regulator of G protein signaling 5)
- RPA1 (replication protein A1)
- RPAP1 (RNA polymerase II associated protein 1)
- RPL18 (ribosomal protein L18)
- RREB1 (ras responsive element binding protein 1)
- SERPINA6 (serpin family A member 6)
- SPICE1 (spindle and centriole associated protein 1)
- TANC2 (tetratricopeptide repeat, ankyrin repeat and coiled-coil containing 2)
- XPNPEP2 (X-prolyl aminopeptidase 2)
- ZNF768 (zinc finger protein 768)
- ZSWIM8 (zinc finger SWIM-type containing 8)

Down-regulated or lower (32):
- ACSBG1 (acyl-CoA synthetase bubblegum family member 1)
- ADRA1A (adrenoceptor alpha 1A)
- AFF2 (ALF transcription elongation factor 2)
- ARFRP1 (ARF related protein 1)
- C11orf71 (chromosome 11 open reading frame 71)
- CAPN10 (calpain 10)
- CD69 (CD69 molecule)
- CDC14B (cell division cycle 14B)
- CDC42 (cell division cycle 42)
- CGRRF1 (cell growth regulator with ring finger domain 1)
- CIB2 (calcium and integrin binding family member 2)
- COL8A1 (collagen type VIII alpha 1 chain)
- CRYBB1 (crystallin beta B1)
- CSNK1A1 (casein kinase 1 alpha 1)
- DHRS2 (dehydrogenase/reductase 2)
- DOCK5 (dedicator of cytokinesis 5)
- EIF2D (eukaryotic translation initiation factor 2D)
- ETV5 (ETS variant transcription factor 5)
- FOXJ3 (forkhead box J3)
- GLP2R (glucagon like peptide 2 receptor)
- GOLGA1 (golgin A1)
- GRWD1 (glutamate rich WD repeat containing 1)
- HDLBP (high density lipoprotein binding protein)
- HMGA2 (high mobility group AT-hook 2)
- HNRNPH2 (heterogeneous nuclear ribonucleoprotein H2)
- HSD17B12 (hydroxysteroid 17-beta dehydrogenase 12)
- HSP90AA1 (heat shock protein 90 alpha family class A member 1)
- PGRMC1 (progesterone receptor membrane component 1)
- SEC61A2 (SEC61 translocon subunit alpha 2)
- SNTB2 (syntrophin beta 2)
- ZNF821 (zinc finger protein 821)
- ZNF862 (zinc finger protein 862)
